Organism: Homo sapiens
Source: Enrichr library L1000 Kinase and GPCR Perturbations
Set type: genes differentially expressed after knockdown, knockout, mutation or overexpression of the named gene
Resource: https://clue.io/

Up-regulated or higher (300):
ABCA2, ABCB11, ABO, ACVR1B, ADAM3A, ADISSP, AKAP4, AMOT, ANKRD36BP2, ANKRD7, ANKS1B, ANP32CP, AP4S1, APC, ARHGAP26, ASB7, ASMT, ATP4B, ATP8B3, ATPAF2, ATXN3, B3GALT1, BBS9, BHLHE40, BORCS8,
BPY2, BRF2, BTBD7, BTF3P11, BTG4, C13ORF41, C5AR2, CALCR, CASR, CASS4, CCDC57, CDC14A, CDK5R1, CDY1, CEP162, CIB2, CIRSR, CNGB3, CNOT4, CNOT9, COPE, COX10, CPLX2, CRYBA4, CSHL1,
CUL3, CYLC1, CYP2R1, CYSLTR2, DCAKD, DGKE, DHX57, DNAJC28, DNAL4, DPP6, DRD3, DUX4L8, EEA1, EHMT1, EIF2S3, EIF4G1, EIF5A2, ELOA2, ENTPD2, EVI5, FBXL18, FBXO22, FGF22, FGF8, FLT4,
FOXD2, FRMD4B, FSHB, GABARAPL3, GADD45GIP1, GBX2, GCC1, GCM1, GDF5, GH2, GHRHR, GHSR, GLMN, GLRA1, GLUD2, GOLGA6A, GOLGB1, GPLD1, GPR32, GPR50, GPR75, GPX5, GRID2, GRM8, GTPBP1,
H2BC11, H6PD, HCRTR1, HDLBP, HMGB3P1, HMGCR, HMGN5, HNF1A, HNF1B, HNRNPUL2, HOXA1, HOXA3, HOXD13, IFNA2, IFNA21, IFT54, IGHV5-78, IL12A, IL2, IL26, IQSEC2, IRX5, ISG20L2, ITSN1, JPH3,
KCNQ4, KDM5B, KIR2DS4, KLRC4, KPNA5, L2HGDH, LARGE1, LCT, LILRB3, LOC100131298, LOC1720, LOC257152, LOC57399, LOC646934, LOC729164, LPCAT4, LRAT, LRIT1, LUZP1, MACROH2A1, MAP1A, MAPKBP1, MATN4, MBD1, MBL1P,
MED20, MED25, MFAP3L, MFSD12, MIEF1, MIER2, MIR600HG, MKRN3, MMP16, MOSPD2, MPIG6B, MTA2, MTNAP1, MTRF1, MVK, MYBBP1A, MYEF2, MYH15, MYL9, MYO9A, NAALAD2, NACA2, NAT8B, NEUROD6, NPHP1,
NPY2R, NSD3, NTSR2, NUDT7, NXF2, OGDHL, OPN1SW, OR3A1, OTUD4, P2RX3, PACC1, PACS1, PAX8, PCDH11X, PCNX2, PCYT1B, PDE6B, PFN1, PHLPP1, PIK3R4, PLAAT2, PLXND1, POFUT2, POU3F4, POU4F3,
PPARA, PPFIA2, PPIAL4A, PPP2CB, PRDM10, PSG3, PTPRO, R3HCC1L, R3HDM1, RAB40A, RAG2, RALGPS1, RFXAP, RNF39, RPL13, RPL7, RPLP0, RPS16, RPS20, RPS3, RPS6, RPS6KB1, RPS7, RRAGB, RREB1,
RRN3P1, RXFP3, SARDH, SCIN, SLC18A3, SLC22A2, SLC2A11, SLC2A4, SLC6A2, SLC7A5, SMAD5-AS1, SMIM2, SNX27, SOX14, SPACA1, SPATA31C2, SPI1, SRPK1, SSX7, ST20, ST8SIA5, STK38, STRN3, SUGP1, TAAR5,
TAF13, TAF7L, TAS2R16, TAS2R9, TCAF1, TDRD1, TDRD3, TEX15, TFG, TFIP11, THRAP3, TMEM177, TMEM238L, TNFRSF10D, TPT1P8, TRAPPC6A, TRBV10-2, TRGV5, TRIM46, TRIP11, TRMT11, TTLL5, TXNRD1, TXNRD3, ULBP1,
VENTXP1, VPS53, WRAP73, WSCD2, XCR1, XIAP, XPNPEP1, YY2, ZBED4, ZNF221, ZNF223, ZNF254, ZNF343, ZNF345, ZNF37BP, ZNF384, ZNF41, ZNF44, ZNF480, ZNF550, ZNF614, ZNF749, ZNF79, ZPR1P1, ZXDB

Down-regulated or lower (300):
SCN2B, LINC01711, NOL10, RECQL5, LY6G6D, LOC100507284, IBA57, GMEB1, KLHL11, MAP7D1, NKX6-1, SLC4A4, FLJ13224, ITSN2, ACSM1, ADTRP, CHRNB2, DTNB, ADGRB1, SHOX, VWA7, CACNA1G, ZNF460, JADE3, H3-4,
NECAB3, BCAP29, EML3, NEU3, PLEKHH3, MUS81, H4C6, DPF3, ZNF3, EXOC7, CRYBB3, PICK1, ZNRF4, ATAD5, FOXC2, ZCWPW1, FAM66D, PLA2G3, MRPL12, TSSK1B, METTL2B, HPRT1, RS1, TEC, POMT1,
CT55, FAM110D, SLC7A4, PKD2L1, OTOF, PGK2, GCH1, NUP188, PYGL, SLC9A5, FMO6P, APBA3, KDM4B, RAX, LRRC40, PAX7, LENEP, POPDC2, DCAF15, GABRR2, TRIM14, CFAP410, FOXB1, LHX5, MTNR1A,
FGF18, GPR4, ACR, BRSK2, NECTIN1, HOXC13, DGKQ, TIAL1, WNT11, FOXL1, CDC20, RND1, H2AP, HMBS, IL17RC, KLHL35, GABPB1-IT1, FRG1, PLSCR1, SLC22A14, LOC100506571, PRKN, ANXA2, RASSF8, DKFZP434A062,
E2F1, G6PC2, ZNF444, GNG13, CDH15, PGP, CACNG1, CHRNA6, ZNF639, GIPR, CDX4, BFSP2, CEP250, DOK3, MTHFR, ADAM20, KIF26B, CHAT, MRM1, FLT3LG, ATXN7, LOC440792, PSME3IP1, MUL1, BMP3,
HSPG2, RPL10, CSF2, LGALS13, UBE2I, QSER1, GGA3, CLIP1, CHMP4A, MAP4K2, HRH3, BMP8A, CBX1, SLC66A3, PRDM11, INE1, POLR2D, INPP5D, CUBN, HCN4, NFKB2, ZNF280B, ZFP64, MPPED1, MKS1,
MBNL1, TADA3, TEDC2, CACNB1, EDAR, KHK, MTNR1B, C22orf31, ZC3H7B, MID1, HRC, MRPL58, H3C8, CRHR1, TTC21B, TEX13B, HTR7, BAZ2A, OGFR, GPR31, GPR135, NAALADL1, ANKRD34C, LIM2, PCDHA5,
PRSS53, TPSG1, ZNF609, PITX3, GSTCD, AVP, PDGFB, SLC5A5, BLMH, CCDC82, IFNW1, CYLD, ZNF771, DNAH2, SOCS1, GPR45, CACTIN, TLE1, TK2, CPS1-IT1, OR7E24, MGAT5, ATAD3A, ERAP1, CRYGA,
F2RL3, PHKG1, SMG6, PPP3CB, EEF1AKMT2, TULP1, TMEM63A, TMEM94, AGFG2, PHF2, CARD9, DNAJA3, C2orf68, NDST2, FZD8, CEACAM4, LMAN1L, NKX3-2, RBP3, TRAF2, HES2, LOC100131532, CHRM4, C2CD2L, NCLN,
PRDM16, NPEPL1, OR5I1, SOX1, TECPR2, ASB1, UVRAG, CYP2U1, OR2H1, RETREG2, GDF15, SPART, TSR3, SLCO1B1, EFR3B, LYZL6, TMEM212, HTR7P1, ANKMY1, VPS54, TEX261, C1orf159, ANAPC1, NAA11, EPHX3,
LINC00574, ZNF335, CEND1, C1orf35, SYNGR3, SCN10A, ACBD4, FAM76A, GRIP2, LILRA1, JRKL, PTPRJ, ABCB9, APC2, CDK2AP2, CREBBP, CNTN2, KCNJ9, CHRNA4, NAA80, ACOT8, SLC6A6, KIFC3, S100A4, TEX11,
KRT75, ABCG4, ERICH1, COX8A, DCHS2, GUCY2F, MYBPC3, RHOT2, MARK2, PTCH2, FLJ11710, SNX6, KIR3DX1, PDCD2, OGG1, H4C1, YJU2, CIAPIN1, ZFTRAF1, C14ORF56, PIN1P1, LIMK1, PHF24, MPL, PTPN12

Gene set: SYK knockdown 96h A549
